Gene set: BRD-K71132173
Species: Homo sapiens
Database: Harmonizome dataset LINCS L1000 CMAP Chemical Perturbation Consensus Signatures
Set type: small molecule perturbation
Association: gene-small molecule associations by differential expression of gene following small molecule perturbation
Measurement: gene expression by L1000 assay

Increased expression (46):
- HSD17B10 (hydroxysteroid 17-beta dehydrogenase 10)
- PLCB3 (phospholipase C beta 3)
- SUPV3L1 (Suv3 like RNA helicase)
- NGFR (nerve growth factor receptor)
- LRPPRC (leucine rich pentatricopeptide repeat containing)
- NGRN (neugrin, neurite outgrowth associated)
- IL6 (interleukin 6)
- NPPA (natriuretic peptide A)
- ACOT9 (acyl-CoA thioesterase 9)
- ENOSF1 (enolase superfamily member 1)
- L1CAM (L1 cell adhesion molecule)
- BEST1 (bestrophin 1)
- NKIRAS2 (NFKB inhibitor interacting Ras like 2)
- COPS7B (COP9 signalosome subunit 7B)
- TMEM100 (transmembrane protein 100)
- MATN4 (matrilin 4)
- CFDP1 (chromatin remodeling protein CFDP1)
- SLC22A2 (solute carrier family 22 member 2)
- LRRC61 (leucine rich repeat containing 61)
- APBB2 (amyloid beta precursor protein binding family B member 2)
- ZBTB16 (zinc finger and BTB domain containing 16)
- TACC2 (transforming acidic coiled-coil containing protein 2)
- COL4A6 (collagen type IV alpha 6 chain)
- TMEM156 (transmembrane protein 156)
- PAX5 (paired box 5)
- SDK2 (sidekick cell adhesion molecule 2)
- PEPD (peptidase D)
- MIS18BP1 (MIS18 binding protein 1)
- SPTBN2 (spectrin beta, non-erythrocytic 2)
- RFX5 (regulatory factor X5)
- LPAL2 (lipoprotein(a) like 2 (pseudogene))
- RAB8A (RAB8A, member RAS oncogene family)
- ZMPSTE24 (zinc metallopeptidase STE24)
- CDKL1 (cyclin dependent kinase like 1)
- PIK3R1 (phosphoinositide-3-kinase regulatory subunit 1)
- ARHGEF9 (Cdc42 guanine nucleotide exchange factor 9)
- COL4A5 (collagen type IV alpha 5 chain)
- TSG101 (tumor susceptibility 101)
- STIP1 (stress induced phosphoprotein 1)
- CR2 (complement C3d receptor 2)
- MAP4K2 (mitogen-activated protein kinase kinase kinase kinase 2)
- RAPSN (receptor associated protein of the synapse)
- NFKBIL1 (NFKB inhibitor like 1)
- NR2F2 (nuclear receptor subfamily 2 group F member 2)
- PAX2 (paired box 2)
- GPR137 (G protein-coupled receptor 137)

Decreased expression (60):
- LYN (LYN proto-oncogene, Src family tyrosine kinase)
- MRPS16 (mitochondrial ribosomal protein S16)
- ATP5ME (ATP synthase membrane subunit e)
- VPS50 (VPS50 subunit of EARP/GARPII complex)
- ADAM30 (ADAM metallopeptidase domain 30)
- EDF1 (endothelial differentiation related factor 1)
- RPS25 (ribosomal protein S25)
- DNMT3L (DNA methyltransferase 3 like)
- ZNF550 (zinc finger protein 550)
- IL9R (interleukin 9 receptor)
- RPL35 (ribosomal protein L35)
- RPL35A (ribosomal protein L35a)
- GSTM4 (glutathione S-transferase mu 4)
- F2R (coagulation factor II thrombin receptor)
- RAB28 (RAB28, member RAS oncogene family)
- NDST3 (N-deacetylase and N-sulfotransferase 3)
- MYEF2 (myelin expression factor 2)
- RAB15 (RAB15, member RAS oncogene family)
- RPS5 (ribosomal protein S5)
- XIC (X chromosome inactivation center)
- NANOG (Nanog homeobox)
- PSMD4 (proteasome 26S subunit ubiquitin receptor, non-ATPase 4)
- CDH8 (cadherin 8)
- RPL24 (ribosomal protein L24)
- FAM149B1 (family with sequence similarity 149 member B1)
- PAX6 (paired box 6)
- HSD17B2 (hydroxysteroid 17-beta dehydrogenase 2)
- VTCN1 (V-set domain containing T cell activation inhibitor 1)
- RGSL1 (regulator of G protein signaling like 1)
- RPL17 (ribosomal protein L17)
- PAXBP1 (PAX3 and PAX7 binding protein 1)
- SLC5A4 (solute carrier family 5 member 4)
- BRWD1 (bromodomain and WD repeat domain containing 1)
- LIM2 (lens intrinsic membrane protein 2)
- HMGCL (3-hydroxy-3-methylglutaryl-CoA lyase)
- RPS7 (ribosomal protein S7)
- SSNA1 (SS nuclear autoantigen 1)
- P4HA1 (prolyl 4-hydroxylase subunit alpha 1)
- HPF1 (histone PARylation factor 1)
- RPL29 (ribosomal protein L29)
- MIR9-1HG (MIR9-1 host gene)
- B3GALT5 (beta-1,3-galactosyltransferase 5)
- ENTREP2 (endosomal transmembrane epsin interactor 2)
- MYL6 (myosin light chain 6)
- PRSS16 (serine protease 16)
- ZFP37 (ZFP37 zinc finger protein)
- VAMP5 (vesicle associated membrane protein 5)
- TAF12 (TATA-box binding protein associated factor 12)
- DPPA4 (developmental pluripotency associated 4)
- PPT1 (palmitoyl-protein thioesterase 1)
- OPCML (opioid binding protein/cell adhesion molecule like)
- OR7E24 (olfactory receptor family 7 subfamily E member 24)
- TMPRSS4 (transmembrane serine protease 4)
- ARR3 (arrestin 3)
- HPGD (15-hydroxyprostaglandin dehydrogenase)
- MMP12 (matrix metallopeptidase 12)
- CLCA1 (chloride channel accessory 1)
- MYOZ3 (myozenin 3)
- F2RL3 (F2R like thrombin or trypsin receptor 3)
- RPS16 (ribosomal protein S16)
